Organism: Homo sapiens
Source: Enrichr library LINCS L1000 Chem Pert
Set type: genes differentially expressed after treatment with a drug or compound
Resource: https://clue.io/

Up-regulated or higher (111):
WSB2, KIF22, LAMP2, QKI, NCR3, IFNW1, CPSF7, PBX1, KCNMA1, HUS1, PRKCI, XK, INF2, IL22RA1, TAF6, IGLL1, IGF2R, DPT, KLHL20, IGKC, NR4A3, TM9SF1, APOOL, CDC14A, MPP3,
MAP4K5, SNRPD3, ISL1, ITPR1, PNOC, IDH3A, ITGA2B, IFI44L, MEIS3P1, HNRNPA3, TANC2, F3, IGFALS, MSX1, NRP1, ICA1, PHC1, PCMT1, PTGDR, DNAJC6, SHTN1, TGFBR2, RBCK1, APOA1, TAF1D,
ANAPC5, RADX, NEU2, MVB12B, AGPAT5, NRXN2, HSPG2, TCF12, OLFML2B, LAMA2, JUN, LOC100508797, MTMR7, PRDM5, PDE4DIP, EN2, LPCAT4, TM4SF1, TBX10, SEC63, PPFIBP2, GUF1, KAT8, CCL17, P2RY14,
AGER, NAV2, NPAS2, IFNA10, ITCH, PMEPA1, CTBP2, NRSN2, BBIP1, CYP1A2, NOX4, ADAMTS8, ZNF329, HTR3A, MT1G, PYY, TCF3, NRF1, CENPS, KIAA0509, P2RY2, NPY, LIMK2, HK1, HUNK,
KCNJ12, NBR1, YIPF1, MAP4, TP53AIP1, EID1, PPIA, ALG12, LMO4, WNT7A, FERMT2

Down-regulated or lower (129):
- CIB2 (calcium and integrin binding family member 2)
- FLOT1 (flotillin 1)
- GNG5 (G protein subunit gamma 5)
- BGN (biglycan)
- CREBL2 (cAMP responsive element binding protein like 2)
- CASP3 (caspase 3)
- CYLD (CYLD lysine 63 deubiquitinase)
- HAND2 (heart and neural crest derivatives expressed 2)
- CCND3 (cyclin D3)
- APEH (acylaminoacyl-peptide hydrolase)
- ATXN7L1 (ataxin 7 like 1)
- CHIC2 (cysteine rich hydrophobic domain 2)
- SMNDC1 (survival motor neuron domain containing 1)
- CBR3 (carbonyl reductase 3)
- ZBTB38 (zinc finger and BTB domain containing 38)
- ART1 (ADP-ribosyltransferase 1)
- CD84 (CD84 molecule)
- FGA (fibrinogen alpha chain)
- PHGDH (phosphoglycerate dehydrogenase)
- DNAJB4 (DnaJ heat shock protein family (Hsp40) member B4)
- CENPI (centromere protein I)
- AURKA (aurora kinase A)
- ARID5B (AT-rich interaction domain 5B)
- ABLIM1 (actin binding LIM protein 1)
- BNC2 (basonuclin zinc finger protein 2)
- PAK6 (p21 (RAC1) activated kinase 6)
- FDFT1 (farnesyl-diphosphate farnesyltransferase 1)
- GFER (growth factor, augmenter of liver regeneration)
- COL8A1 (collagen type VIII alpha 1 chain)
- CYP3A5 (cytochrome P450 family 3 subfamily A member 5)
- EIF4A1 (eukaryotic translation initiation factor 4A1)
- DCAF8 (DDB1 and CUL4 associated factor 8)
- FAM184A (family with sequence similarity 184 member A)
- BCAT2 (branched chain amino acid transaminase 2)
- ESS2 (ess-2 spliceosome associated protein)
- SKIC2 (SKI2 subunit of superkiller complex)
- CD8B (CD8 subunit beta)
- DDX19A (DEAD-box helicase 19A)
- PSMD2 (proteasome 26S subunit ubiquitin receptor, non-ATPase 2)
- PAPPA2 (pappalysin 2)
- BTC (betacellulin)
- ARHGAP25 (Rho GTPase activating protein 25)
- B4GALT3 (beta-1,4-galactosyltransferase 3)
- CD86 (CD86 molecule)
- RAC2 (Rac family small GTPase 2)
- PTK2B (protein tyrosine kinase 2 beta)
- BHLHE40 (basic helix-loop-helix family member e40)
- HPRT1 (hypoxanthine phosphoribosyltransferase 1)
- GTF2E2 (general transcription factor IIE subunit 2)
- CIAO3 (cytosolic iron-sulfur assembly component 3)
- AHNAK (AHNAK nucleoprotein)
- UTP25 (UTP25 small subunit processome component)
- GABRA4 (gamma-aminobutyric acid type A receptor subunit alpha4)
- CALM1 (calmodulin 1)
- FBXO11 (F-box protein 11)
- KLHL21 (kelch like family member 21)
- APBB2 (amyloid beta precursor protein binding family B member 2)
- CARMIL1 (capping protein regulator and myosin 1 linker 1)
- METRN (meteorin, glial cell differentiation regulator)
- HEG1 (heart development protein with EGF like domains 1)
- DAXX (death domain associated protein)
- ABCA6 (ATP binding cassette subfamily A member 6)
- ELK4 (ETS transcription factor ELK4)
- FKBP4 (FKBP prolyl isomerase 4)
- CRB1 (crumbs cell polarity complex component 1)
- DSG2 (desmoglein 2)
- ADH5 (alcohol dehydrogenase 5 (class III), chi polypeptide)
- AUP1 (AUP1 lipid droplet regulating VLDL assembly factor)
- ASMT (acetylserotonin O-methyltransferase)
- CLN3 (CLN3 lysosomal/endosomal transmembrane protein, battenin)
- GBE1 (1,4-alpha-glucan branching enzyme 1)
- EPHA3 (EPH receptor A3)
- ADGRB3 (adhesion G protein-coupled receptor B3)
- COQ8B (coenzyme Q8B)
- USP14 (ubiquitin specific peptidase 14)
- NPC1 (NPC intracellular cholesterol transporter 1)
- AGL (amylo-alpha-1,6-glucosidase and 4-alpha-glucanotransferase)
- TASOR2 (transcription activation suppressor family member 2)
- HEMK1 (HemK methyltransferase 1, mitochondrial release factors N(5)-glutamine)
- CDC25B (cell division cycle 25B)
- AMACR (alpha-methylacyl-CoA racemase)
- CASKIN2 (CASK interacting protein 2)
- EMX1 (empty spiracles homeobox 1)
- ARMCX6 (armadillo repeat containing X-linked 6)
- COL9A2 (collagen type IX alpha 2 chain)
- GRB10 (growth factor receptor bound protein 10)
- ADCY10 (adenylate cyclase 10)
- JMJD6 (jumonji domain containing 6, arginine demethylase and lysine hydroxylase)
- TIMP2 (TIMP metallopeptidase inhibitor 2)
- SH3BP5 (SH3 domain binding protein 5)
- DNAJA3 (DnaJ heat shock protein family (Hsp40) member A3)
- COL10A1 (collagen type X alpha 1 chain)
- GLI2 (GLI family zinc finger 2)
- DSP (desmoplakin)
- ESRRA (estrogen related receptor alpha)
- CNPPD1 (cyclin Pas1/PHO80 domain containing 1)
- ATRX (ATRX chromatin remodeler)
- STAT5B (signal transducer and activator of transcription 5B)
- TNFRSF21 (TNF receptor superfamily member 21)
- ARMH3 (armadillo like helical domain containing 3)
- CDHR1 (cadherin related family member 1)
- BMS1 (BMS1 ribosome biogenesis factor)
- HSF1 (heat shock transcription factor 1)
- HLTF (helicase like transcription factor)
- ASCL1 (achaete-scute family bHLH transcription factor 1)
- FCAR (Fc alpha receptor)
- PSPH (phosphoserine phosphatase)
- CHD3 (chromodomain helicase DNA binding protein 3)
- SLC25A14 (solute carrier family 25 member 14)
- CACYBP (calcyclin binding protein)
- B3GALT1 (beta-1,3-galactosyltransferase 1)
- EHD1 (EH domain containing 1)
- BRCA2 (BRCA2 DNA repair associated)
- JADE2 (jade family PHD finger 2)
- CEP135 (centrosomal protein 135)
- ZNF862 (zinc finger protein 862)
- GNA11 (G protein subunit alpha 11)
- RNH1 (ribonuclease/angiogenin inhibitor 1)
- ABHD2 (abhydrolase domain containing 2, acylglycerol lipase)
- ACTN2 (actinin alpha 2)
- ASH1L (ASH1 like histone lysine methyltransferase)
- ARHGAP12 (Rho GTPase activating protein 12)
- SHB (SH2 domain containing adaptor protein B)
- CBFB (core-binding factor subunit beta)
- ATP6V1D (ATPase H+ transporting V1 subunit D)
- CFLAR (CASP8 and FADD like apoptosis regulator)
- EPHB2 (EPH receptor B2)
- ATP8A1 (ATPase phospholipid transporting 8A1)
- CD8A (CD8 subunit alpha)

Set: CPC014 A549 24H-ei-332-10.0
